GSE135448 Low-vs-HighProteinDiet Hs Liver
Homo sapiens, Enrichr library Diabetes Perturbations GEO 2022

Study: GSE135448
Set type: genes differentially expressed in disease samples or models against controls
Resource: https://appyters.maayanlab.cloud/#/Gene_Expression_T2D_Signatures

Up-regulated or higher (123):
KCNE5, CXCL8, F13A1, TPTE, FAM9A, E2F8, OLR1, EEF1A2, CA12, HLA-DQA2, SDR9C7, MELK, FMO1, CLCNKA, SCUBE1, MOXD1, IGLL5, TREM2, OLFM2, CCL21, SCD, HLA-DRB3, ADAMDEC1, NPIPB6, FCAMR,
GPRIN1, KIF4A, FGF21, LY6K, AKR1B10, LEF1, OVOL1, MAB21L1, GPR15, MDFI, CHI3L1, CHL1, SIGLEC14, TMEM255A, C4B_2, LPL, ITGBL1, CCL4L2, PRAMEF10, MYOZ2, PPAN-P2RY11, ME1, SIT1, HLA-DQB2, FAM153A,
NUP210L, VWA2, CENPA, CD1B, GFRA3, UGT1A10, PBK, CDC45, CHIT1, FABP4, PF4V1, FANCB, GOLGA6C, DKK2, MMEL1, LEAP2, CWH43, TDRD15, CDC20, OPRK1, NPIPA5, CTAG2, MMP9, BUB1, TRIM31,
PRSS21, PKP3, SPATA22, ACTN2, RBM46, CCL18, PTCHD3, PKIA, MEX3B, HSF2BP, ANO4, LIMS3, CXCL10, FABP5, IP6K3, FNDC1, EPHA6, TWIST2, STMN2, GRM3, CXCL9, COCH, UBE2T, LAMP5, STAP1,
FLG, IGFN1, PADI1, FOXN4, CXCL1, HPCAL4, GSTT2, UBD, GPC3, KLHL29, FAP, BTNL3, IQGAP3, OXCT2, RHBDL3, OR2I1, UGT2A2, REM1, NKAIN2, AMPD1, SKA3, CCL20, ANXA13
